# CRCGN012_HEPG2_24H:F05

Organism: Homo sapiens
Source: Harmonizome dataset Carcinogenome Chemical Perturbation Carcinogenicity Signatures
Set type: small molecule perturbation
Association: gene-small molecule perturbation associations by differential expression of gene following small molecule perturbation
Measurement: gene expression by L1000 assay

budesonide 1.34 um perturbation at 24 h in HEPG2 (Carcinogenome)

Increased expression (36):
CIAO3, LYN, CYCS, P4HTM, DCUN1D4, INPP4B, ABHD6, PRR15L, UBQLN2, EVL, MNAT1, PPARG, DDIT4, SMARCD2, NFKBIA, GNAI1, CSK, NUDT9, ZFP36, TUBB6, CHMP6, LCN2, MLLT11, LSR, NOL3,
LPAR2, SMIM40, SHB, CEBPD, EXOSC4, GTPBP8, PFKL, KIFBP, PUF60, TEFM, ZNF589

Decreased expression (22):
CASP7 ST6GALNAC2 DNAJA3 IARS2 MAPK13 SLC35F2 HACD3 SLC7A5 ADI1 POLR2I HERPUD1 TARBP1 FBXL12 FIS1 CCNB1 GNAS TNFRSF21 TBCB NRIP1 RNF167 SOX4 PCNA
